# CPC006 EFO27 6H-mln2238-10.0

Organism: Homo sapiens
Source: Enrichr library LINCS L1000 Chem Pert
Set type: genes differentially expressed after treatment with a drug or compound
Resource: https://clue.io/

Up-regulated or higher (63):
- CD81 (CD81 molecule)
- BNC2 (basonuclin zinc finger protein 2)
- HSP90B1 (heat shock protein 90 beta family member 1)
- CDKN1B (cyclin dependent kinase inhibitor 1B)
- DVL1 (dishevelled segment polarity protein 1)
- GGA2 (golgi associated, gamma adaptin ear containing, ARF binding protein 2)
- PHGDH (phosphoglycerate dehydrogenase)
- BSPRY (B-box and SPRY domain containing)
- AK2 (adenylate kinase 2)
- RAB11FIP2 (RAB11 family interacting protein 2)
- ALDOB (aldolase, fructose-bisphosphate B)
- FGA (fibrinogen alpha chain)
- HDGFL3 (HDGF like 3)
- CPOX (coproporphyrinogen oxidase)
- HSPH1 (heat shock protein family H (Hsp110) member 1)
- CPNE6 (copine 6)
- FN1 (fibronectin 1)
- EEIG1 (estrogen-induced osteoclastogenesis regulator 1)
- NREP (neuronal regeneration related protein)
- IFNA2 (interferon alpha 2)
- GYG2 (glycogenin 2)
- CBFA2T2 (CBFA2/RUNX1 partner transcriptional co-repressor 2)
- SMG7-AS1 (SMG7 antisense RNA 1)
- ANKRD10 (ankyrin repeat domain 10)
- DENND2D (DENN domain containing 2D)
- HERC6 (HECT and RLD domain containing E3 ubiquitin protein ligase family member 6)
- CASKIN2 (CASK interacting protein 2)
- WASHC3 (WASH complex subunit 3)
- ERLIN1 (ER lipid raft associated 1)
- C11orf24 (chromosome 11 open reading frame 24)
- HMBS (hydroxymethylbilane synthase)
- CLN5 (CLN5 lysosomal BMP synthase)
- CLN3 (CLN3 lysosomal/endosomal transmembrane protein, battenin)
- MZF1 (myeloid zinc finger 1)
- IGHM (immunoglobulin heavy constant mu)
- DICER1 (dicer 1, ribonuclease III)
- ANKRD12 (ankyrin repeat domain 12)
- GREM2 (gremlin 2, DAN family BMP antagonist)
- MAP4K5 (mitogen-activated protein kinase kinase kinase kinase 5)
- APEH (acylaminoacyl-peptide hydrolase)
- NUDT7 (nudix hydrolase 7)
- NRG2 (neuregulin 2)
- TFPI (tissue factor pathway inhibitor)
- C5 (complement C5)
- PTK2B (protein tyrosine kinase 2 beta)
- CD93 (CD93 molecule)
- CDHR1 (cadherin related family member 1)
- ZNF586 (zinc finger protein 586)
- H3C11 (H3 clustered histone 11)
- ARL6IP1 (ARL6 interacting reticulophagy regulator 1)
- EP300 (EP300 lysine acetyltransferase)
- ADH5 (alcohol dehydrogenase 5 (class III), chi polypeptide)
- UBE3B (ubiquitin protein ligase E3B)
- DTNA (dystrobrevin alpha)
- MELK (maternal embryonic leucine zipper kinase)
- PNOC (prepronociceptin)
- HNF4G (hepatocyte nuclear factor 4 gamma)
- AKR1A1 (aldo-keto reductase family 1 member A1)
- RITA1 (RBPJ interacting and tubulin associated 1)
- PMAIP1 (phorbol-12-myristate-13-acetate-induced protein 1)
- OAS2 (2'-5'-oligoadenylate synthetase 2)
- PLA2G2E (phospholipase A2 group IIE)
- VWA7 (von Willebrand factor A domain containing 7)

Down-regulated or lower (84):
- ACAA2 (acetyl-CoA acyltransferase 2)
- ACO2 (aconitase 2)
- ADAR (adenosine deaminase RNA specific)
- ADI1 (acireductone dioxygenase 1)
- AGXT (alanine--glyoxylate aminotransferase)
- AHCYL2 (adenosylhomocysteinase like 2)
- ALDH9A1 (aldehyde dehydrogenase 9 family member A1)
- ALG12 (ALG12 alpha-1,6-mannosyltransferase)
- ANGPT2 (angiopoietin 2)
- ANK2 (ankyrin 2)
- ARB2A (ARB2 cotranscriptional regulator A)
- ARHGAP19 (Rho GTPase activating protein 19)
- ARHGDIB (Rho GDP dissociation inhibitor beta)
- ASB1 (ankyrin repeat and SOCS box containing 1)
- ASGR2 (asialoglycoprotein receptor 2)
- ATF4 (activating transcription factor 4)
- ATP2B1 (ATPase plasma membrane Ca2+ transporting 1)
- BABAM2 (BRISC and BRCA1 A complex member 2)
- BHLHE40 (basic helix-loop-helix family member e40)
- BLVRA (biliverdin reductase A)
- BTN3A1 (butyrophilin subfamily 3 member A1)
- CA14 (carbonic anhydrase 14)
- CACNA1I (calcium voltage-gated channel subunit alpha1 I)
- CALCB (calcitonin related polypeptide beta)
- CCKAR (cholecystokinin A receptor)
- CCT2 (chaperonin containing TCP1 subunit 2)
- CD209 (CD209 molecule)
- CD47 (CD47 molecule)
- CD55 (CD55 molecule (Cromer blood group))
- CD84 (CD84 molecule)
- CD86 (CD86 molecule)
- CD8B (CD8 subunit beta)
- CDC16 (cell division cycle 16)
- CDC5L (cell division cycle 5 like)
- CDKN1C (cyclin dependent kinase inhibitor 1C)
- CHD8 (chromodomain helicase DNA binding protein 8)
- CLUL1 (clusterin like 1)
- CNOT7 (CCR4-NOT transcription complex subunit 7)
- COPZ1 (coat protein complex I subunit zeta 1)
- COPZ2 (coat protein complex I subunit zeta 2)
- CTDSPL (CTD small phosphatase like)
- CTNNA1 (catenin alpha 1)
- DAXX (death domain associated protein)
- DDX28 (DEAD-box helicase 28)
- DNAJC12 (DnaJ heat shock protein family (Hsp40) member C12)
- DOCK6 (dedicator of cytokinesis 6)
- EGFR (epidermal growth factor receptor)
- GPRASP3 (G protein-coupled receptor associated sorting protein family member 3)
- GRK3 (G protein-coupled receptor kinase 3)
- H4C4 (H4 clustered histone 4)
- HGF (hepatocyte growth factor)
- HLA-DMA (major histocompatibility complex, class II, DM alpha)
- HLA-DRA (major histocompatibility complex, class II, DR alpha)
- HROB (homologous recombination factor with OB-fold)
- HTR5A (5-hydroxytryptamine receptor 5A)
- HYOU1 (hypoxia up-regulated 1)
- ID4 (inhibitor of DNA binding 4)
- IL13RA1 (interleukin 13 receptor subunit alpha 1)
- JADE2 (jade family PHD finger 2)
- KAT8 (lysine acetyltransferase 8)
- KDELR2 (KDEL endoplasmic reticulum protein retention receptor 2)
- KLHL23 (kelch like family member 23)
- LINC01565 (long independently transcribed non-coding RNA 1565)
- NUDT18 (nudix hydrolase 18)
- NUDT21 (nudix hydrolase 21)
- OXCT1 (3-oxoacid CoA-transferase 1)
- PIK3C2B (phosphatidylinositol-4-phosphate 3-kinase catalytic subunit type 2 beta)
- PPIA (peptidylprolyl isomerase A)
- PPP2R3C (protein phosphatase 2 regulatory subunit B''gamma)
- PRPF18 (pre-mRNA processing factor 18)
- RAB31 (RAB31, member RAS oncogene family)
- RBM6 (RNA binding motif protein 6)
- RPN1 (ribophorin I)
- RRAGA (Ras related GTP binding A)
- SLC75A1 (solute carrier family 75 member 1)
- TM4SF1 (transmembrane 4 L six family member 1)
- WASF3 (WASP family member 3)
- YRDC (yrdC N6-threonylcarbamoyltransferase domain containing)
- ZNF10 (zinc finger protein 10)
- ZNF783 (zinc finger protein 783)
- ZNF79 (zinc finger protein 79)
- ZNF821 (zinc finger protein 821)
- ZNHIT2 (zinc finger HIT-type containing 2)
- ZNHIT6 (zinc finger HIT-type containing 6)
